Gene set: Benztropine (mesylate)_CFPAC-1
Species: Homo sapiens
Database: Harmonizome dataset Tahoe Therapeutics Tahoe 100M Perturbation Atlas
Description: Benztropine (mesylate) perturbation in CFPAC-1 cell line (Tahoe Therapeutics)
Set type: drug perturbation
Association: gene-drug perturbation associations by differential expression of gene following drug perturbation
Measurement: gene expression by RNA-seq

Increased expression (100):
FTH1, HLA-A, AHNAK, GAPDH, IGFBP3, MT2A, ANXA2, TMSB4X, SPTBN1, LAMB3, MT1X, HLA-C, ENO1, RNF213, SMAD3, ARHGAP26, HIF1A, ERO1A, RPS8, B2M, NAMPT, RAD51B, TGM2, VEGFA, PFKFB3,
HLA-B, HLA-E, AHNAK2, H1-0, SLC2A1, ELL2, RPL23, HNRNPA2B1, MMP7, SAMD4A, PTMA, RPS3, BHLHE40, RPL35A, NHS, RPL19, DCBLD2, NRG3, KLF6, DDIT4, PDIA4, FAM13A, LPP, BNIP3, ARRDC3,
RPS27A, KIAA1217, SEMA4B, STAT1, RACK1, IMMP2L, ANKRD11, FNDC3B, YBX1, HSP90B1, MYH9, PLAU, ZNF292, ACTG1, RPL28, ZC3HAV1, CD74, FLNA, MX1, UBC, G0S2, PPP1R15A, USP3, MUC16, CALR,
PARP14, MX2, BCL2L1, HPCAL1, ISG15, F11R, APOL2, PABPC1, PTTG1IP, TPT1, DST, DDX60L, RIPK2, MUC4, CP, CIB1, CLIC1, HSPA8, EXT1, RPL37A, PCDH7, ITGA3, CANX, IFIT3, SF3B1

Decreased expression (100):
TMSB10, F3, AKAP12, LMO7, SCD, NDRG1, DTNA, PICALM, HMGA1, LDHA, ESYT2, SEMA3A, EZR, FLNB, KRT19, ADAM9, POTEF, PKM, MCU, AKAP9, AKAP13, OPTN, SEC24A, CALM2, INSIG1,
ACBD3, RCOR1, PLS3, KMT2C, RBM39, HMGCS1, SESTD1, WIPF2, CALM1, NPEPPS, ZFC3H1, SPDYA, CCNL1, CLTC, CTNND1, AFF4, YWHAZ, CD46, SERPINB1, TMEM165, ARHGAP5, CD55, CXCL8, PRRC2C, JMJD1C,
MON2, GOLGB1, STRN3, FUT8, ZC3H11A, MYADM, GCC2, TANC2, DHRS9, ITGA2, CLIC4, FMNL2, TAPBP, DSTN, HNRNPC, RAPGEF2, SEC31A, FHIP1A, KDM5B, ARIH1, DIAPH1, MICU1, PERP, MAP1B, HNRNPDL,
SAR1A, JUP, ERBIN, MORF4L2, FRYL, SCFD1, VDAC1, RAB11FIP1, ARPP19, TPM4, WASF2, ITPRID2, INSIG2, TP53BP2, CEP350, PCBP2, MYO6, BLZF1, CCNK, EGR1, KCMF1, USP53, PTPN12, TMF1, ETS1
